# Tetracycline (hydrochloride)_COLO 205

Organism: Homo sapiens
Source: Harmonizome dataset Tahoe Therapeutics Tahoe 100M Perturbation Atlas
Set type: drug perturbation
Association: gene-drug perturbation associations by differential expression of gene following drug perturbation
Measurement: gene expression by RNA-seq

Tetracycline (hydrochloride) perturbation in COLO 205 cell line (Tahoe Therapeutics)

Increased expression (100):
- UTY (ubiquitously transcribed tetratricopeptide repeat containing, Y-linked)
- FTH1 (ferritin heavy chain 1)
- GPRC5A (G protein-coupled receptor class C group 5 member A)
- CYP3A5 (cytochrome P450 family 3 subfamily A member 5)
- MEIS2 (Meis homeobox 2)
- NDRG1 (N-myc downstream regulated 1)
- ERRFI1 (ERBB receptor feedback inhibitor 1)
- RHOBTB3 (Rho related BTB domain containing 3)
- SORBS1 (sorbin and SH3 domain containing 1)
- ABHD2 (abhydrolase domain containing 2, acylglycerol lipase)
- STS (steroid sulfatase)
- MBOAT2 (membrane bound glycerophospholipid O-acyltransferase 2)
- MUC13 (mucin 13, cell surface associated)
- ST14 (ST14 transmembrane serine protease matriptase)
- FOSL2 (FOS like 2, AP-1 transcription factor subunit)
- VCL (vinculin)
- ESYT2 (extended synaptotagmin 2)
- PTBP3 (polypyrimidine tract binding protein 3)
- RNF43 (ring finger protein 43)
- PTEN (phosphatase and tensin homolog)
- RNASEH2A (ribonuclease H2 subunit A)
- NKD1 (NKD inhibitor of Wnt signaling pathway 1)
- TC2N (tandem C2 domains, nuclear)
- DNM2 (dynamin 2)
- CEMIP2 (cell migration inducing hyaluronidase 2)
- TXNIP (thioredoxin interacting protein)
- TBC1D5 (TBC1 domain family member 5)
- AREG (amphiregulin)
- ALPK1 (alpha kinase 1)
- PELI1 (pellino E3 ubiquitin protein ligase 1)
- B3GNT5 (UDP-GlcNAc:betaGal beta-1,3-N-acetylglucosaminyltransferase 5)
- UBE2H (ubiquitin conjugating enzyme E2 H)
- KCTD3 (potassium channel tetramerization domain containing 3)
- NRIP1 (nuclear receptor interacting protein 1)
- MYO10 (myosin X)
- PPARGC1A (PPARG coactivator 1 alpha)
- RAPGEF1 (Rap guanine nucleotide exchange factor 1)
- RNF149 (ring finger protein 149)
- GBE1 (1,4-alpha-glucan branching enzyme 1)
- JUP (junction plakoglobin)
- USP54 (ubiquitin specific peptidase 54)
- FHL2 (four and a half LIM domains 2)
- PLIN2 (perilipin 2)
- ARFGEF1 (ARF guanine nucleotide exchange factor 1)
- PRELID2 (PRELI domain containing 2)
- NEK7 (NIMA related kinase 7)
- SGK1 (serum/glucocorticoid regulated kinase 1)
- TNIK (TRAF2 and NCK interacting kinase)
- HLA-A (major histocompatibility complex, class I, A)
- DAND5 (DAN domain BMP antagonist family member 5)
- MKRN1 (makorin ring finger protein 1)
- WDFY3 (WD repeat and FYVE domain containing 3)
- PLEKHA1 (pleckstrin homology domain containing A1)
- PDE10A (phosphodiesterase 10A)
- SLC2A1 (solute carrier family 2 member 1)
- KLF3 (KLF transcription factor 3)
- SPTBN1 (spectrin beta, non-erythrocytic 1)
- HIVEP3 (HIVEP zinc finger 3)
- MAN1A1 (mannosidase alpha class 1A member 1)
- DDIT4 (DNA damage inducible transcript 4)
- ITGB4 (integrin subunit beta 4)
- SERPINB1 (serpin family B member 1)
- LIMA1 (LIM domain and actin binding 1)
- CD68 (CD68 molecule)
- OGT (O-linked N-acetylglucosamine (GlcNAc) transferase)
- MT2A (metallothionein 2A)
- YWHAZ (tyrosine 3-monooxygenase/tryptophan 5-monooxygenase activation protein zeta)
- CTNNB1 (catenin beta 1)
- ERBIN (erbb2 interacting protein)
- TET2 (tet methylcytosine dioxygenase 2)
- CDKN2A (cyclin dependent kinase inhibitor 2A)
- KIAA0040 (KIAA0040)
- CORIN (corin, serine peptidase)
- ABCA1 (ATP binding cassette subfamily A member 1)
- YAP1 (Yes1 associated transcriptional regulator)
- TEX9 (testis expressed 9)
- TBC1D8 (TBC1 domain family member 8)
- RALGAPA2 (Ral GTPase activating protein catalytic subunit alpha 2)
- KIF26B (kinesin family member 26B)
- EREG (epiregulin)
- ARHGAP12 (Rho GTPase activating protein 12)
- HILPDA (hypoxia inducible lipid droplet associated)
- MXI1 (MAX interactor 1, dimerization protein)
- CCNL1 (cyclin L1)
- KDM6A (lysine demethylase 6A)
- EIF4G2 (eukaryotic translation initiation factor 4 gamma 2)
- RAD54B (RAD54 homolog B)
- ELF2 (E74 like ETS transcription factor 2)
- SCNN1A (sodium channel epithelial 1 subunit alpha)
- SREK1 (splicing regulatory glutamic acid and lysine rich protein 1)
- TPCN1 (two pore segment channel 1)
- BHLHE40 (basic helix-loop-helix family member e40)
- MBD5 (methyl-CpG binding domain protein 5)
- MTCL1 (microtubule crosslinking factor 1)
- HS2ST1 (heparan sulfate 2-O-sulfotransferase 1)
- SH3RF1 (SH3 domain containing ring finger 1)
- SP3 (Sp3 transcription factor)
- TMPRSS2 (transmembrane serine protease 2)
- FAT1 (FAT atypical cadherin 1)
- PCSK6 (proprotein convertase subtilisin/kexin type 6)

Decreased expression (100):
- HSPA5 (heat shock protein family A (Hsp70) member 5)
- EPSTI1 (epithelial stromal interaction 1)
- HSP90B1 (heat shock protein 90 beta family member 1)
- UBC (ubiquitin C)
- TPT1 (tumor protein, translationally-controlled 1)
- PARP14 (poly(ADP-ribose) polymerase family member 14)
- RNF213 (ring finger protein 213)
- GAPDH (glyceraldehyde-3-phosphate dehydrogenase)
- RRBP1 (ribosome binding protein 1)
- HLA-B (major histocompatibility complex, class I, B)
- CANX (calnexin)
- SP100 (SP100 nuclear body protein)
- MBNL2 (muscleblind like splicing regulator 2)
- DNAJC3 (DnaJ heat shock protein family (Hsp40) member C3)
- LYZ (lysozyme)
- LMO7 (LIM domain 7)
- BTBD9 (BTB domain containing 9)
- RIGI (RNA sensor RIG-I)
- GCLC (glutamate-cysteine ligase catalytic subunit)
- AHNAK (AHNAK nucleoprotein)
- PTMA (prothymosin alpha)
- GOLGB1 (golgin B1)
- EIF1 (eukaryotic translation initiation factor 1)
- GFPT1 (glutamine--fructose-6-phosphate transaminase 1)
- XAF1 (XIAP associated factor 1)
- MAP7 (microtubule associated protein 7)
- UBR2 (ubiquitin protein ligase E3 component n-recognin 2)
- PABPC1 (poly(A) binding protein cytoplasmic 1)
- PERP (p53 apoptosis effector related to PMP22)
- AHI1 (Abelson helper integration site 1)
- STAT1 (signal transducer and activator of transcription 1)
- GMDS (GDP-mannose 4,6-dehydratase)
- MX1 (MX dynamin like GTPase 1)
- PDIA3 (protein disulfide isomerase family A member 3)
- LCN2 (lipocalin 2)
- MX2 (MX dynamin like GTPase 2)
- EXT1 (exostosin glycosyltransferase 1)
- CALR (calreticulin)
- HDLBP (high density lipoprotein binding protein)
- PDIA4 (protein disulfide isomerase family A member 4)
- JUN (Jun proto-oncogene, AP-1 transcription factor subunit)
- EPCAM (epithelial cell adhesion molecule)
- IFIT3 (interferon induced protein with tetratricopeptide repeats 3)
- SEC31A (SEC31 homolog A, COPII component)
- ANKRD10 (ankyrin repeat domain 10)
- B2M (beta-2-microglobulin)
- ZMYND8 (zinc finger MYND-type containing 8)
- P4HB (prolyl 4-hydroxylase subunit beta)
- ASH1L (ASH1 like histone lysine methyltransferase)
- FNDC3A (fibronectin type III domain containing 3A)
- ANKHD1 (ankyrin repeat and KH domain containing 1)
- TTC3 (tetratricopeptide repeat domain 3)
- PKM (pyruvate kinase M1/2)
- N4BP2L2 (NEDD4 binding protein 2 like 2)
- PLSCR1 (phospholipid scramblase 1)
- NF1 (neurofibromin 1)
- DDX60 (DExD/H-box helicase 60)
- RPS6 (ribosomal protein S6)
- DDX60L (DExD/H-box 60 like)
- TM4SF1 (transmembrane 4 L six family member 1)
- TM9SF2 (transmembrane 9 superfamily member 2)
- SPAG9 (sperm associated antigen 9)
- ZCCHC7 (zinc finger CCHC-type containing 7)
- ACTG1 (actin gamma 1)
- RPL35A (ribosomal protein L35a)
- PARP9 (poly(ADP-ribose) polymerase family member 9)
- CTNNA1 (catenin alpha 1)
- CALU (calumenin)
- DDX17 (DEAD-box helicase 17)
- ERC2 (ELKS/RAB6-interacting/CAST family member 2)
- PMP22 (peripheral myelin protein 22)
- RBM39 (RNA binding motif protein 39)
- ADAR (adenosine deaminase RNA specific)
- UFM1 (ubiquitin fold modifier 1)
- ATP11A (ATPase phospholipid transporting 11A)
- MPHOSPH8 (M-phase phosphoprotein 8)
- SEC24D (SEC24 homolog D, COPII component)
- RPL34 (ribosomal protein L34)
- EIF2AK2 (eukaryotic translation initiation factor 2 alpha kinase 2)
- ABLIM1 (actin binding LIM protein 1)
- SQSTM1 (sequestosome 1)
- INTS6 (integrator complex subunit 6)
- STAT3 (signal transducer and activator of transcription 3)
- AP3B1 (adaptor related protein complex 3 subunit beta 1)
- LMAN1 (lectin, mannose binding 1)
- DDX5 (DEAD-box helicase 5)
- IFIH1 (interferon induced with helicase C domain 1)
- RPL7L1 (ribosomal protein L7 like 1)
- PIBF1 (progesterone immunomodulatory binding factor 1)
- GOLGA3 (golgin A3)
- RPL12 (ribosomal protein L12)
- PJA2 (praja ring finger ubiquitin ligase 2)
- VDAC1 (voltage dependent anion channel 1)
- ACTN4 (actinin alpha 4)
- NPSR1 (neuropeptide S receptor 1)
- LOC112694756 (uncharaterized LOC112694756)
- WSB1 (WD repeat and SOCS box containing 1)
- RPL19 (ribosomal protein L19)
- IRF1 (interferon regulatory factor 1)
- EIF4A2 (eukaryotic translation initiation factor 4A2)
